Gene list: BRD-K30103771
Species: Homo sapiens
Database: Harmonizome dataset LINCS L1000 CMAP Chemical Perturbation Consensus Signatures
Set type: small molecule perturbation
Association: gene-small molecule associations by differential expression of gene following small molecule perturbation
Measurement: gene expression by L1000 assay

Increased expression (194):
WFS1, GPM6A, NARF, GNPTAB, MAP3K3, HSD11B2, ANGEL1, BRINP3, SEPTIN6, PLA2G1B, H2BC21, MYD88, CYTH1, TFRC, MPPED2, PRR13, KIF5C, ZER1, KCNJ4, RHD, DUSP9, BORCS6, BLCAP, ROGDI, KRT20,
GPC5, CDIPT, DPF1, FABP1, STK38, MINK1, DUSP26, PEX11A, NAGK, PTPRR, ALAS1, ZDHHC8BP, GPRASP3, VSIG10, THRA, FAM169A, LEFTY1, TUBB4A, HAGH, CACNA1I, RFPL1S, RIMS3, TK1, DGKA, DNTT,
TRIM36, ZNF204P, TUBBP5, IDH1, ZNF813, C2CD2L, PLA2G12A, DNMT3L, IGLL1, ZNF177, SLC30A4, PLCL2, RNFT2, PRDM2, PNPLA2, RBL1, CMTR1, CBR4, ADAM22, XK, SLC25A20, TUBAL3, PAIP2B, PPFIA3, IQGAP2,
DPYSL3, FOXO4, OR7A17, GCG, ARHGAP33, TMPRSS2, ATXN7L3B, AHDC1, UBE2O, CHMP1A, ARRB2, ADGRB2, ZNF573, NPTX2, GSDMB, CIITA, FUT9, ATP6V0D1, MEP1A, CSPG5, SLC4A3, SSBP2, TRIM52, CBX7, BTBD8,
B3GALT2, CERK, SLC9A1, AGFG2, HAUS6, AP2M1, DCLK2, LMBR1L, ATOSB, PIP5K1C, HECTD3, CACNG4, DGS2, PPIP5K1, RALGPS1, KLHL23, LDB3, TSPAN7, SLC25A22, ASIC3, SLC30A10, ABCA7, SI, PIAS1, SLC26A3,
SNHG14, LRP1B, ZCCHC2, SLC25A1, PWWP3A, PCDHA9, ORC6, CCDC121, ENGASE, PCYOX1L, PNPLA6, PTPRH, SNAP29, RGP1, DCP2, PDHA1, TMEM127, PEG3, FAM131B, HPCAL4, WDTC1, MIA3, EIF2AK2, PRR5L, SMG7-AS1,
CA4, MTMR9, C1orf115, ST13, CAMK2G, NOSIP, OAZ2, DMXL1, BSN, UBR2, ATP6V0C, DPEP2, PPP1R1A, DENND5B, SECTM1, NGLY1, GATA4, FAM234B, ZAP70, JPH2, CELSR3, FIG4, ERC2, LLGL2, H2BC17,
PACSIN2, GCC2, PIAS4, STYK1, NFATC2IP, ELMO2, IQSEC2, SP110, SLITRK2, RGS7, DEFB126, TMSB15A, LIN28A, TESK1, GNAI2, HACD2, PWAR5, MTNAP1, PLAAT1

Decreased expression (173):
TIMP1, MYC, BHLHE40, EGFR, RELB, BPIFA1, RAB38, FUZ, RBBP8, TRAF1, PROS1, POU2AF1, KCNJ15, YAP1, NFKB1, PGLYRP4, FHL2, SCAF8, GCLM, SPRY2, DCBLD2, EPS8, LAX1, SLC41A3, RPL26,
AHR, RPL5, ARHGEF5, ZNF516, TAF1D, ENTPD1, PAX8, RPL35A, SGK1, RPL36AL, CD48, TRIM13, MRPS30, RARB, FNDC3A, SNTB1, NNMT, PLAU, TFPI, GEM, CXCL2, MED17, DCTN6, SPATS2L, KIT,
CYP7B1, TNFRSF17, RPS17, BCL7B, SQSTM1, ACVR1, CTSH, NFKBIA, ANGPTL7, BTF3, KYAT3, CCL19, RPS8, SEM1, NPC1, POSTN, ZNF33B, CD84, TNC, DYNLL1, FMO3, LAMB3, UIMC1, ST6GALNAC2, ALX1,
MET, OSMR, AIM2, TPBG, RPS27L, AZI2, HEY1, UTP11, TFB2M, RPL10A, PEX5, JCHAIN, BCCIP, COPS2, B9D1, CDH6, CHST2, MCC, AHNAK2, TRMO, LTBR, OLFML2B, PSTPIP1, SMAGP, TIAL1,
PFDN4, SCN10A, DEFB4A, ADCY9, TGIF1, PRDM1, TYMS, RPL13A, AMOTL2, GTF2IRD1, TJP2, ZBTB38, LAMC1, CLIP1, SPAG6, RDX, NFIL3, METAP2, TRIP6, CCL21, RPS3, AASDHPPT, GP2, C3, DUSP14,
SLC39A6, MUC5AC, ZNHIT6, EMID1, GMPR2, CEACAM5, SIX1, TCTN1, CMAHP, WAC, TACSTD2, SLC17A3, TTC27, MMP7, PLXDC1, BCL6, RGS1, BHMT2, SERPINB3, SLC6A14, CSF2RB, NOP53, RBM7, NCK1, WIPF1,
RYK, FCER1A, TMEM258, HPD, SRPX2, CYP24A1, IFNGR1, FBN2, ZC3H7A, YAF2, CCN3, RNF39, CXCL13, AKR1C1, CDCA4, PDLIM4, LXN, NRIP1, SALL1, MEOX2, CTAGE9, MALT1, SLC6A13
